Organism: Homo sapiens
Source: Enrichr library Proteomics Drug Atlas 2023
Set type: proteins whose abundance changes after treatment with a compound
Resource: https://www.nature.com/articles/s41587-022-01539-0

Up-regulated or higher (149):
RUSC2, KDM3A, AURKB, NEU1, FAS, GDF15, AMOTL1, TNS4, LPIN1, EVPL, RPL26, NDRG1, F10, LYPD3, PLEK, TP53I3, MAP2, HMOX1, DONSON, RRM2, CCNE1, GTSE1, SERPINB5, PDE7A, OASL,
TREX1, PIMREG, TPX2, TGFB1I1, PRC1, AMOTL2, HAS3, SRPX, MUC16, LZTS1, SGO1, SASS6, CDCA3, RNF146, DAP, C2CD4C, TPM4, MYBL2, KIFC1, CCNA1, S100A10, FGFBP1, CKAP2L, CDCA5, RAET1G,
SHCBP1, TNFRSF10D, ALPK3, E2F8, SULF2, SERPINE1, NOTCH3, SYNE3, GCH1, DBF4, TNFSF9, HSPG2, AMOT, TMCC3, TACSTD2, TP53, ZSWIM8, REEP1, PCLAF, ATF3, TACC1, TNKS, GMNN, PHLDA3, NFATC2,
CLDN3, TINAGL1, ANKH, TP73, EPN3, PFKFB4, IRAK2, BRSK2, ARG2, CKAP2, ABHD4, FOSL2, CENPU, LOXL2, IDI1, POLH, SHROOM1, CARHSP1, CPEB4, CTSV, MISP3, ESCO2, TK1, TROAP, FOXM1,
NUCB2, VGF, ANLN, PDLIM3, INCENP, CBR1, DGKA, PGPEP1, RAD54L, MMP14, DDB2, TOB1, CCNE2, CLSPN, PLAU, CCNA2, BLZF1, APLP1, PFKFB1, SEMA7A, DHFR, SKP2, PLOD2, PLAUR, PPM1D,
HAPLN3, SFN, TACC3, ASF1B, KDM4B, KIF2C, PPP2CA, ARHGEF35, APOBEC3B, SMTN, HSH2D, KIF11, CA2, ITPKA, USP18, ANGPTL4, E2F7, TYMS, DPYSL4, CENPP, CBR3, PCDH1, PARP9, GALNT5

Down-regulated or lower (135):
- FDXACB1 (ferredoxin-fold anticodon binding domain containing 1)
- ORC1 (origin recognition complex subunit 1)
- PSRC1 (proline and serine rich coiled-coil 1)
- ENOX1 (ecto-NOX disulfide-thiol exchanger 1)
- SLF1 (SMC5/6 complex localization factor 1)
- NRIP1 (nuclear receptor interacting protein 1)
- JADE2 (jade family PHD finger 2)
- TSPAN3 (tetraspanin 3)
- MYC (MYC proto-oncogene, bHLH transcription factor)
- BMPR1A (bone morphogenetic protein receptor type 1A)
- ZIC2 (Zic family zinc finger 2)
- CCNF (cyclin F)
- TYW2 (tRNA wybutosine-synthesizing protein 2)
- NECTIN2 (nectin cell adhesion molecule 2)
- PACRGL (parkin coregulated like)
- TGIF1 (TGFB induced factor homeobox 1)
- JPT1 (Jupiter microtubule associated homolog 1)
- NOVA2 (NOVA alternative splicing regulator 2)
- ATF6B (activating transcription factor 6 beta)
- AMD1 (adenosylmethionine decarboxylase 1)
- UNC93B1 (unc-93B1 regulator of TLR signaling)
- PRELID1 (PRELI domain containing 1)
- CXXC5 (CXXC finger protein 5)
- TCF7L2 (transcription factor 7 like 2)
- TGDS (TDP-glucose 4,6-dehydratase)
- CIZ1 (CDKN1A interacting zinc finger protein 1)
- NOP53 (NOP53 ribosome biogenesis factor)
- MKX (mohawk homeobox)
- SAPCD2 (suppressor APC domain containing 2)
- SOX12 (SRY-box transcription factor 12)
- FZR1 (fizzy and cell division cycle 20 related 1)
- GPSM2 (G protein signaling modulator 2)
- HGFAC (HGF activator)
- HNRNPA1 (heterogeneous nuclear ribonucleoprotein A1)
- LYST (lysosomal trafficking regulator)
- PRELID3B (PRELI domain containing 3B)
- PDE4B (phosphodiesterase 4B)
- TNFRSF12A (TNF receptor superfamily member 12A)
- ZNF189 (zinc finger protein 189)
- H1-2 (H1.2 linker histone, cluster member)
- RNF13 (ring finger protein 13)
- FOXJ3 (forkhead box J3)
- SMAD3 (SMAD family member 3)
- TFAP4 (transcription factor AP-4)
- PHLDA1 (pleckstrin homology like domain family A member 1)
- ZNF580 (zinc finger protein 580)
- TIGD5 (tigger transposable element derived 5)
- JADE1 (jade family PHD finger 1)
- FZD2 (frizzled class receptor 2)
- PDP2 (pyruvate dehydrogenase phosphatase catalytic subunit 2)
- XBP1 (X-box binding protein 1)
- ZNF888 (zinc finger protein 888)
- ZKSCAN4 (zinc finger with KRAB and SCAN domains 4)
- CRIM1 (cysteine rich transmembrane BMP regulator 1)
- ODC1 (ornithine decarboxylase 1)
- ZNF594 (zinc finger protein 594)
- NKX2-8 (NK2 homeobox 8)
- GPBP1 (GC-rich promoter binding protein 1)
- VIM (vimentin)
- KITLG (KIT ligand)
- ARL4A (ARF like GTPase 4A)
- NR1D2 (nuclear receptor subfamily 1 group D member 2)
- CDT1 (chromatin licensing and DNA replication factor 1)
- IKZF5 (IKAROS family zinc finger 5)
- ZRANB3 (zinc finger RANBP2-type containing 3)
- GLT8D1 (glycosyltransferase 8 domain containing 1)
- DPH6 (diphthamine biosynthesis 6)
- RAB40C (RAB40C, member RAS oncogene family)
- H1-5 (H1.5 linker histone, cluster member)
- ZNF22 (zinc finger protein 22)
- OBI1 (ORC ubiquitin ligase 1)
- EREG (epiregulin)
- ZNF200 (zinc finger protein 200)
- NECTIN3 (nectin cell adhesion molecule 3)
- H1-3 (H1.3 linker histone, cluster member)
- SLC6A8 (solute carrier family 6 member 8)
- MKLN1 (muskelin 1)
- SGCE (sarcoglycan epsilon)
- SLC66A2 (solute carrier family 66 member 2)
- SERPINC1 (serpin family C member 1)
- TIGD1 (tigger transposable element derived 1)
- HYLS1 (HYLS1 centriolar and ciliogenesis associated)
- N4BP2L2 (NEDD4 binding protein 2 like 2)
- CDKN3 (cyclin dependent kinase inhibitor 3)
- GNL3L (G protein nucleolar 3 like)
- RBIS (ribosomal biogenesis factor)
- ALG3 (ALG3 alpha-1,3- mannosyltransferase)
- NUSAP1 (nucleolar and spindle associated protein 1)
- ZMYND19 (zinc finger MYND-type containing 19)
- ALG8 (ALG8 alpha-1,3-glucosyltransferase)
- H4C1 (H4 clustered histone 1)
- DUSP6 (dual specificity phosphatase 6)
- ABRAXAS1 (abraxas 1, BRCA1 A complex subunit)
- ATF7IP (activating transcription factor 7 interacting protein)
- MDC1 (mediator of DNA damage checkpoint 1)
- RNF187 (ring finger protein 187)
- ATF6 (activating transcription factor 6)
- ZNF281 (zinc finger protein 281)
- ZNF146 (zinc finger protein 146)
- DHRS2 (dehydrogenase/reductase 2)
- TIPE1 (TNF alpha induced protein 8 like 1)
- SOX4 (SRY-box transcription factor 4)
- CDCA7 (cell division cycle associated 7)
- BCL2L12 (BCL2 like 12)
- TMEM131L (transmembrane 131 like)
- CDR2 (cerebellar degeneration related protein 2)
- ZNF121 (zinc finger protein 121)
- ZBTB9 (zinc finger and BTB domain containing 9)
- SINHCAF (SIN3-HDAC complex associated factor)
- NEIL2 (nei like DNA glycosylase 2)
- ZNF770 (zinc finger protein 770)
- CDC25B (cell division cycle 25B)
- ZNF721 (zinc finger protein 721)
- H3C1 (H3 clustered histone 1)
- DNAH6 (dynein axonemal heavy chain 6)
- CCND1 (cyclin D1)
- ZNF462 (zinc finger protein 462)
- ARHGEF39 (Rho guanine nucleotide exchange factor 39)
- TCF12 (transcription factor 12)
- ZNF417 (zinc finger protein 417)
- KMT5A (lysine methyltransferase 5A)
- OSGIN2 (oxidative stress induced growth inhibitor family member 2)
- TDG (thymine DNA glycosylase)
- NFE2L3 (NFE2 like bZIP transcription factor 3)
- H1-0 (H1.0 linker histone)
- MYH1 (myosin heavy chain 1)
- ZC3H6 (zinc finger CCCH-type containing 6)
- ZNF354B (zinc finger protein 354B)
- SLC29A2 (solute carrier family 29 member 2)
- H1-4 (H1.4 linker histone, cluster member)
- SLC38A2 (solute carrier family 38 member 2)
- APOB (apolipoprotein B)
- RHOBTB3 (Rho related BTB domain containing 3)
- CBX6 (chromobox 6)
- C4BPA (complement component 4 binding protein alpha)

Set: Nolatrexed
